Organism: Homo sapiens
Source: Enrichr library MCF7 Perturbations from GEO
Set type: genes differentially expressed in MCF7 cells after a perturbation
Resource: http://www.ncbi.nlm.nih.gov/geo/

Up-regulated or higher (239):
ADI1, AGR3, AHCY, ANAPC11, ANXA5, AP1S1, APEX1, APRT, ARMCX1, ARPC1A, ARPC1B, ATIC, ATP5F1E, ATP5MC2, ATP5MC3, ATP5ME, ATP5MJ, ATP6V0B, ATP6V1F, ATRAID, ATXN7L3B, B2M, BAG3, BCAS3, BLVRB,
C1QBP, CA2, CCT3, CD63, CELSR2, CERS2, CHCHD1, CHCHD2, CKS2, CLIC1, CLIC3, CMC1, COX14, COX6A1, COX7A2, COX7A2L, COX7C, CSTB, CUTA, CXXC5, CYFIP1, CYSTM1, DCAF6, DDOST, DENND6A,
DSTN, DYNLL1, EDF1, EEF1D, EEF1G, EEF2, EMP2, FAM217B, FAU, FIS1, FTH1, FTL, FXYD3, GABARAPL2, GATA3, GFUS, GLA, GLRX2, GNG5, GPI, GPX4, GSTM3, GSTO1, H1-2, H2AC19,
H2AC6, H2BC12, H2BC12L, HIGD2A, HILPDA, HINT1, HMGN2, HSPA8, IFITM2, IMP3, IRF2BPL, ISOC1, KLF10, KRT19, LAMTOR1, LAMTOR4, LAMTOR5, LAPTM4A, LDOC1, LGALS1, LINC01003, LMNB1, LPCAT1, MAGED1, MARCKSL1,
MDH2, MGP, MIF, MLPH, MRFAP1, MRPL10, MRPL36, MRPS24, MT-ATP6, MT-CO1, MT-CO3, MT-ND3, MT-ND4, MT1HL1, MT1X, MT2A, MTHFD1, NAA38, NANS, NDUFA1, NDUFA13, NDUFA3, NDUFA8, NDUFB1, NDUFB2,
NDUFC1, NDUFS6, NDUFS8, NEDD8, NHERF1, NHP2, NICOL1, NME1-NME2, NOP10, NQO1, OAZ1, P4HB, PAPSS2, PARK7, PCBP1, PDZD11, PFDN5, PFN1, PGAM1, PHB2, PIGP, POLR2I, POLR2J, PPIB, PPIF,
PRDX4, PRDX5, PRDX6, PRR13, PSMB5, QARS, RAB25, RAB5IF, RNASEH2A, RNASEK, RNFT1, RPA3, RPL12, RPL13A, RPL18, RPL24, RPL29, RPL3, RPL30, RPL32, RPL34, RPL36A, RPL39, RPL4, RPL41,
RPL7A, RPL8, RPL9, RPLP0P6, RPS13, RPS15, RPS16, RPS25, RPS26, RPS29, RPS3, RPS5, RPS9, RTN4, S100A10, S100A11, SELENOW, SERPINA3, SERPINH1, SF3B5, SFN, SLC25A6, SLC38A6, SMIM14, SMIM26,
SNRPD2, SPCS1, SSR2, SSR4, ST6GALNAC2, STRA13, STUB1, SUMO2, SURF1, SYBU, SYNGR2, SYPL1, TFF1, TIMP1, TKT, TMBIM6, TMEM106C, TMEM14A, TMEM14C, TMEM205, TMEM64, TMSB10, TMSB4X, TOB1, TOMM6,
TPBG, TPD52L1, TRMT112, TSPAN13, TUBB, UBA52, UBB, UBC, UBL5, UXT, VAMP8, VPS25, XBP1, YBX1

Down-regulated or lower (361):
ABCE1, ABITRAM, ACTR2, ACTR3, AMD1, AMZ2, ANLN, ANP32A, ANP32E, ANXA3, ARHGAP12, ARL6IP1, ASAP2, ASNSD1, ASPM, ATAD2, ATP2B1, ATP5MK, ATXN1L, BAZ1A, BCAS2, BCLAF1, BLOC1S2, BMI1, BPTF,
BRI3BP, BRIP1, BTBD1, BUB1B, BZW1, C14orf119, C6orf62, CALM2, CAPZA1, CAPZA2, CAV1, CBX1, CBX3, CCDC47, CCDC59, CCND1, CCNE2, CCT2, CD24, CDK1, CEBPB, CEBPZ, CEP55, CETN2, CHMP2B,
CHMP5, CHURC1, CNBP, COPS2, CPNE3, CSDE1, CSE1L, CTNNAL1, CYP51A1, DBF4, DBI, DCAF13, DCPH1, DCTN6, DDIT4, DDX1, DDX18, DDX21, DEK, DHX15, DHX40, DHX9, DKC1, DKK1, DLD,
DLGAP5, DNAJA1, DNAJC2, DNTTIP2, DPM1, DSP, ECT2, EEF1B2, EFR3A, EIF1AX, EIF2A, EIF2S2, EIF3E, EIF3H, EIF4A3, EIF5, EMC2, EPCAM, EPRS1, EPS8, ETF1, ETFA, FYTTD1, GCH1, GDF15,
GDI2, GGCT, GLO1, GMNN, GNG10, GNL3, GOLGA5, GPBP1, GPRC5A, GSKIP, H4C3, HAT1, HDAC2, HEXB, HIF1A, HLTF, HMGB1, HMGB2, HMGB3, HMMR, HNRNPA1, HNRNPA1L2, HNRNPA2B1, HNRNPH1, HNRNPH3,
HNRNPK, HNRNPR, HSP90AA1, HSP90AB1, HSP90B1, HSPA1A, HSPA1B, HSPB1, HSPH1, IARS1, IDH1, IDI1, IFRD1, ILF2, IRAK1, ITGAV, ITGB1, JTB, KCTD3, KIF11, KIF5B, KPNA2, KPNB1, KTN1, LAPTM4B,
LDHA, LOC728825, LRP11, LRRC59, LUC7L3, LUZP6, MAD2L1, MALAT1, MAPK6, MATR3, MBD4, MED13, MICU2, MIR21, MOB1A, MOB4, MPHOSPH10, MRPS23, MTHFD2, MTIF2, MYO1B, NACA, NAE1, NARS1, NBN,
NBPF11, NBPF15, NBPF9, NCOA3, NDUFAB1, NDUFB3, NDUFB5, NET1, NMD3, NME1, NOL11, NOP58, NPM1, NRIP1, NSA2, NUCLEOLIN, NUP107, NUSAP1, OAT, ODC1, OLA1, OSBPL9, PABIR2, PAICS, PAPOLA,
PBK, PDCD10, PDIA6, PDS5A, PGK1, PLEKHB2, PLK2, PLOD2, PMEPA1, POLR2B, POLR2G, PPIA, PPIG, PPIL1, PPM1D, PPP6R3, PRELID3B, PRPF40A, PSMA3, PSMA4, PSMC1, PSMC6, PSMD12, PSMD14, PTBP3,
PTMAP5, PUS7, RAB5A, RACGAP1, RAD21, RAD23B, RAD51C, RASEF, RB1CC1, RBBP7, RBBP8, RBM25, RCC2, RFC4, RND3, RNF11, RNPS1, RPF2, RPL11, RPL13AP6, RPL36AL, RPL5, RPL6, RPP40, RPS17,
RPS2, RPS24, RPS6KB1, RRM1, RSRC2, RTRAF, SAT1, SBDS, SCOC, SCYL2, SELENOF, SEM1, SERINC1, SET, SETP4, SF3B1, SGO2, SLBP, SLC12A2, SLC38A2, SLC7A5, SLIRP, SMC3, SMC4, SNHG1,
SNRPA1, SNRPB2, SNRPC, SNX4, SNX6, SRP14, SRP19, SRP9, SRSF2, SRSF7, SRSF9, SSB, SSR1, STAG2, STARD7, SUB1, SUCLA2, SUCO, SUMO1, SUMO3, SUPT16H, SYAP1, SYNCRIP, SYTL2, TAGLN2,
TATDN1, TAX1BP1, TBCA, TBK1, TCERG1, TDP2, TFRC, TGFBI, THOC2, TIGAR, TIMCC, TJP1, TMED2, TMEM123, TMX1, TNPO1, TOP1, TOP2A, TOP2B, TOPBP1, TPD52, TPM4, TPR, TPRKB, TRIM37,
TSLIG1, TTC3, TUBA1C, TUBD1, TUBG1, TWSG1, TXNDC12, UBA2, UBE2E1, UBE2Q2, UBE4A, UBQLN1, UBXN4, UGP2, USP1, USP32P2, USP8, UTP4, VAMP7, VBP1, XPO1, XPOT, YES1, YME1L1, YWHAQ,
YWHAZ, ZC3H11A, ZC3H15, ZFAND1, ZFAS1, ZFYVE21, ZMPSTE24, ZNF146, ZNF217, ZWILCH, ZWINT

Gene list: CD82 siRNA 48 hrs GSE53668 mcf7:232
Study: GSE53668
